Famciclovir-112 mg/kg in Saline-Rat-Spleen-0.25d
Rattus norvegicus, Enrichr library DrugMatrix

Set type: genes differentially expressed in rat or human cells and tissues after a compound
Resource: https://ntp.niehs.nih.gov/drugmatrix/

Up-regulated or higher (321):
Acp5, Acta2, Adgre5, Aif1, Akr1a1, Aldh3a2, Apoe, Arap1, Arhgap45, Arhgdib, Arhgef18, Arpc1b, Atp13a1, Atp1a3, Atp5f1c, Atp5f1d, Atp5mc1, Atp5mc2, Atp6v1h, Bach1, Bin1, Bloc1s2, Bms1, Brd2, Brd4,
Btf3, Btg2, C19h1orf198, C1qa, C1qb, C1qc, Capg, Cavin1, Cblb, Ccl5, Cd37, Cd53, Cd63, Cd8b, Cela1, Cfl1, Chd3, Ciao2a, Cish, Clic2, Clic5, Clps, Clu, Cmtm7, Cmtr1,
Cnn2, Cnp, Coa5, Comt, Copb2, Cops9, Copz1, Cotl1, Cox14, Cox7a2l, Cpa1, Cpb1, Crebbp, Crtc2, Csrp1, Ctss, Ctsz, Cuta, Cxcl10, Cxcl12, Cyb561a3, Cybc1, Ddx1, Degs1, Dek,
Dennd4b, Dhrs1, Dnase1l3, Dohh, Dpf1, Echdc2, Eef1g, Eef2, Eif3g, ELA2, Erp29, Ets1, Eva1b, Ewsr1, Exoc3l4, Fam120a, Fbxw11, Fcgr3a, Fcmr, Fcna, Fermt3, Fgl2, Flna, Fmnl1, Fnbp4,
Foxn3, Fth1, Fxyd2, Gga3, Ghdc, Git2, Gpsm3, Gss, Gsta2, Gstp1, Gtpbp2, H2az2, Hal, Hck, Hipk1, Hmox1, Hnrnpa1, Hnrnpf, Hspa8, Iah1, Ifngr1, Il16, Il2rg, Inpp5d, Iqgap3,
Irf7, Isy1, Itgb2, Jkamp, Katnbl1, Kcna2, Kdelr1, Khk, Kmt2b, Lamp1, Lamtor1, Lck, Lcp1, Ldha, Lgals3bp, Limd2, LOC100910973, LOC366772, LOC498277, LOC641523, Loxl1, Lrba, Lrg1, Lrp1, Lrpap1,
Lsp1, Ly86, Lyz2, Map2k5, Map4k3, Marcksl1, Mast3, Mau2, Mbd3, Mcpt1, Med15, Mrps18b, Mrps5, Myh9, Myo1g, Myo9b, Naaa, Nap1l4, Ncln, Ndufb8, Ndufs7, Nherf1, Nisch, Nit1, Nkg7,
Nop53, Notch1, Npy, Nr1h3, Nubp1, Numa1, Or7a38e, Orm1, Ostf1, Otud3, Oxa1l, Padi3, Per1, Pfkl, Pgap6, Pgls, Pias1, Pik3cd, Pip4k2a, Pklr, Pla2g1b, Plac8, Plcg2, Plec, Pnpla2,
Pnrc2, Ppan, Ppdpf, Ppp1ca, Ppp1cc, Ppp1r18, Prcc, Prdx1, Prelid1, Prf1, Prg2, Prkd2, Prkd3, Prph, Psma4, Psmb10, Psmb3, Psmb9, Psmc4, Psmd13, Psme1, Ptp4a3, Ptpn18, Pts, Puf60,
Pycard, Rab11b, Rab29, Rab4b, Rack1, Rai14, Rapgef5, Rarres2, Rasa3, Rasgrp2, Rassf5, Rela, Rgr, Rhog, Rpl10, Rpl10a, Rpl12, Rpl21, Rpl29, Rpl32, Rpl39, Rpl6, Rpp30, Rps10, Rps11,
Rps15, Rps17, Rps3a, Rps5, Rps7-ps20, Rpsa, RT1-Da, RT1-DMa, RT1-DMb, S100a4, S100a9, Sdf2l1, Sdhb, Selenop, Septin1, Septin9, Sertad2, Sgta, Sh2b2, Shisa5, Slc25a3, Slc45a3, Slc6a18, Slc7a7, Smad5,
Smco4, Snw1, Sp140, Sparc, Srp68, Srsf5, Stk10, Stk38, Stmp1, Swi5, Tagln, Taldo1, Thpol1, Tk1, Tln1, Tln2, Tmbim6, Tmed10, Tmem176a, Tmem222, Tmem223, Tmem41a, Tnip1, Tpm4, Tpt1,
Trak2, Trim28, Tsc2, Tsc22d1, Ttyh3, Tubb5, Ubqln4, Ucp2, Unc45a, Unc93b1, Vcam1, Vim, Vps51, Vsir, Wbp2, Ybx1, Ypel3, Ywhah, Zeb1, Znrf1, Zranb3

Down-regulated or lower (279):
Cdc45, Shmt2, Clcn1, Slc30a9, Tmem14c, Mcm4, Thada, Arf4, Lig4, Stmn1, Vdac3, Hmgn1, Tubb4b, Gins1, C1qbp, Tfrc, Cnot10, Cops4, Nxt1, Slc20a2, Kel, Ddx6, Lyar, HIAT1, Vegfa,
Dusp7, G3bp2, Otud4, Stard7, Carhsp1, Ptcd3, Ggh, Abcb6, Pcbp1, Rpl23, Msl1, Pon2, Selenof, B3GNT1, Kmt2c, Mta2, Dusp2, RGD1563521, Ccl6, Ndufb11, Txnip, Tmed7, Tyrobp, Lsm5, Usp5,
Atp5mc3, Mrpl28, H1f0, Acaa2, Hnrnpk, Adora3, Gpcpd1, Resf1, Ctbp1, Abhd8, Mphosph8, Capn15, Zfc3h1, Baat, Pecr, Tprg1l, Mthfd2, Gripap1, Gdi2, Ran, Xpo7, HIST1H4B, Gsr, Hemgn, Snrnp27,
LOC100912041, Rnf10, Vdr, Gpnmb, Slc7a12, Inhbe, Acyp1, Kgd4, Btbd1, Baz1b, Sec11a, Tceal9, Cyb5a, Clk4, Hrg, Mknk1, Ltn1, Reck, Dapk1, Emb, Pcmtd2, Nup107, Paics, Ppp1cb, Mgat3,
Ddx42, Cd1d1, Rps6, Trappc2, Tspan3, Txn1, Mmp14, Nipsnap3a, Racgap1, Alas2, Cggbp1, Mag, Tacr1, Glul, Calm3, Mkrn1, Rnpc3, Serbp1, Tmcc2, Lig1, Cdc50a, Anp32e, Sirt7, Psmd2, Rps20,
Nup93, Alpk3, Usp33, Clp1, Bckdhb, Usp14, Sod1, LOC685548, Stap1, Atp5f1a, Usp2, Pabir1, Tardbp, Ca2, RGD1561181, Nup210, Sert1, Cdk1, Fech, Pgm2l1, Bpgm, Ppp4r3a, Clec4a3, Tmem256, Cept1,
Gstt3, Lypla2, Phb2, Tent2, Chst10, Hmga2, Tuba1b, Ube2j2, Ptpn6, Mgp, Banf1, Papss1, Cdc42, Gsta3, Haus4, Fbxo7, Popdc2, Ibsp, Slpi, Eif5, Pdcd6ip, Ankrd13c, Tcp1, Gata1, Sf3b3,
S100a13, Ece1, Osbpl9, Top1, Btbd10, Hnrnpm, Hspe1, Smox, Asxl1, Sf3b2, Ccna2, Araf, Ankrd10, Rbis, Hk1, Ncapd2, Trim27, Pyroxd2, Cdkn2c, Prc1, Pnp, Tmpo, Ubl3, Dync1i2, Jchain,
Ivns1abp, Prps1, Fcgrt, Psmc2, Pld2, Trappc13, Nedd8, Cdk11bl1, Tgfbr1, Vdac2, Tm9sf2, Eif4e, Mrps12, Scn4a, Ybx3, Rps8, Aurkb, Prkar2a, Bzw2, Fundc1, Rbm3, Cisd1, Uba2, Fam174a, Immt,
Sms, Gypc, Smc3, Alad, Glod5, Asic3, Snx3, Actl6a, Ptgds, Eef1b2, Ddx24, Ssr2, Faap24, Ubr7, Dnajc9, Tmem50a, Abi3bp, Ankmy2, Ciao2b, Bri3, Slc40a1, Polr2g, Fcf1, Cxcl11, Zfand6,
Ubl4a, Atp6v1a, Gpbp1, Marchf6, Fam98a, Ppp2r5c, Pgk1, Mrps7, Nlgn2, Sptbn1, Dennd5a, Nptxr, Rrm1, Hprt1, Ypel4, Itpa, Atp6ap2, Cd36, Serp1, Tmed9, Ckap5, Cep85, Sub1, Rps19, Pacc1,
Tnf, Stradb, Urod, Gmfg
